# SV2A

Organism: Homo sapiens
Source: Harmonizome dataset LINCS L1000 CMAP CRISPR Knockout Consensus Signatures
Set type: gene perturbation
Association: gene-gene associations by differential expression of gene A following perturbation of gene B
Measurement: gene expression by L1000 assay

synaptic vesicle glycoprotein 2A.  (NCBI Entrez Gene Database, 9900)

Increased expression (250):
S100P NUDT9 COG7 HS2ST1 KRT19 PEG3 DHRS2 TNNT1 AKAP8 NRGN SKAP2 CHIC2 METTL9 TSPAN13 SH3YL1 EPCAM MB PCP4 ENC1 NPY1R LXN INAVA PRKACB FXYD3 TFPI
ZNF91 FBXO11 DMAC2L TARP LAMP5 CCNB1IP1 RNPS1 MSMB CXCL12 F2RL1 TCEAL1 PCSK1N AQP3 RGS4 DLK1 PHYH CDR2 PDLIM5 PPP3CA FRZB AGR2 KRT7 DKK1 FABP7 SPINT2
CDC20 ACAT2 SLC1A1 NR2F2 PIGP CHRDL1 PLN ADAT1 SH3BGR COX7A2L WT1 ARHGAP6 IFITM1 DNAJC12 CRYAB CPVL GALNT1 TCTA H2AC8 VCAM1 QRSL1 MYBPC1 NUDT4 ACTA1 SCAND1
CALB1 HERC5 CTBS SLN TACSTD2 UGT2B28 PTGER4 H2AZ1 RAB11FIP1 RAP1GAP2 APOD RRAGD QPRT CCL5 IFI27 ARPP19 PROM1 SLC15A2 SAT1 ATRAID GTF2H5 PPP2R3C MRS2 CTSD CCK
APOBEC3G TCL1A ACTA2 TSNAX MGAM ARPP21 PIP5K1B TXNDC9 TAGLN CRIPT MBOAT7 CGRRF1 SNHG32 GYG1 H1-2 TCF21 FHL1 TPM4 TFF1 CNR1 NAP1L3 CD52 PPP4C NPIPB3 SNAP23
EVI2A SLC2A10 C7 MSMO1 CD59 ATP8A1 PNO1 TCEAL2 SLC44A4 ARF4 SULT1A1 ADD3 VAMP8 AHR EIF2AK3 TMEM158 CEACAM8 RAB5IF TMEM126B DNAJA3 LPAR6 OSBPL8 KLRC3 TMEM50B CLDN7
TRMT2B STATH PLK2 NAAA NDUFA3 ZNF329 KYNU NDUFB5 GLIPR1 ERAP2 BCL2A1 GPX7 MGAT4A PPP1R16B SYT1 CRISP3 HTRA1 GALNT14 UXT HOPX ADO INHBA EMX2 DHTKD1 XYLT1
LY96 CITED2 WTAP CDC42EP3 KAZN MAD2L1 SLCO4C1 BFAR CLDN3 RPL36 ARPC5 ERLIN2 KLRB1 PARM1 CLDN8 RAB21 IL33 SPCS1 ATP5MJ MGP NPY CLEC2B PPID SERHL2 BANK1
SNX3 MRPL57 RNF7 QPCT SPARCL1 UNC45A ARL8B CCT6B MYL1 ZNF277 ISG20 FAR2 ATP2A1 RPL26L1 PDIA3 GNS GTF3A LMO2 PRUNE2 KL PDE10A DEPTOR CCDC90B KLHL41 PAQR3
GUCY2C CRBN TIMM9 CAPN3 CLDN10 H2BC5 SH3BGRL ZFPM2 COMMD8 MYOT BAMBI EAF2 SMPDL3A PIP KCNJ16 HBD SKIC8 ARHGEF9 UBE2D3 CDK17 CEACAM6 COLEC11 LSM3 SGK1 TPK1

Decreased expression (249):
TXLNA, RRAGA, FIS1, SCD5, XPO7, TNC, SLC75A1, EMP1, SYNM, OPHN1, COLEC12, SERPING1, MTUS1, CDK5RAP3, ASNS, RPL10, CCND1, MKNK1, WDR7, TUBB2B, SOX9, SSBP2, SPP1, TUBB2A, CTSZ,
SLIT2, TGFBI, MYO1B, COL15A1, SNRNP70, TUBB3, TWIST1, PFKFB3, LUC7L3, AHNAK2, KLK11, FOXF1, KLK10, STC1, UCHL1, FOCAD, PGGHG, GABRE, SRC, FBN2, EGR1, TNS3, CHI3L1, TNKS, TCTN2,
LAMB3, SDC3, KPNB1, CTSL, MSN, AKR1C2, IGSF3, DYNC1H1, SCD, CAV2, SHOX2, DST, LCP1, NCOR2, IGFBP2, PMP22, MXRA5, ZFHX4, AKR1C1, SERPINA3, VTCN1, VCP, REG1A, OLFML2B, KANK2,
MMP3, TUBB4B, SERPINB4, DYNC1LI2, XIC, GAL, MMP12, NUP188, PNN, CYTH1, BHLHE41, CHAC1, SRSF1, AKR1B10, EPB41L3, CSF1R, CBX1, GALNT2, CA2, LRP1, ENO2, FAM50A, ANPEP, LOXL2, PTCH1,
EMC2, PLIN1, NAV2, GBA1LP, TP53BP2, MATN2, AK2, PLCB4, COL5A1, KIAA0232, HMG20B, SYBU, COL7A1, ENTREP1, SH3BP4, ACTB, PRKDC, PCOLCE, COL9A2, ENAH, WNK1, GOLM1, ISL1, APLP2, TBCD,
CD99, IKBKE, MMP9, ALDH2, WLS, CHMP7, EGR3, STIP1, HOXB6, DYNLL1, RBPMS, KCNJ2, STEAP3, RTN1, LAMA4, COL5A3, SLC16A1, TMEM204, TRIO, IGF2R, KIF1B, DEPP1, DAAM2, VPS16, TRIP6,
FOXD1, APOLD1, TPM2, MAP7D1, CCNL2, KRT1, TTR, GRAMD2B, AUTS2, CTNNA1, PCK1, FBLN1, FRS2, SERPINB3, PLXNA1, PI3, RBM5, BTBD3, ABCC3, AHCYL1, SNRNP200, FGFR1, LMAN1, SPRED2, ACADVL,
ZNF532, NETO2, CD151, BIRC7, ACIN1, MCM7, ITGA6, CIT, MAP1B, KIDINS220, CARMIL1, TUBB6, INSR, GRHPR, SETBP1, GPR107, PRPF8, ESYT1, GRIA2, CLU, KTN1, AOPEP, NUCLEOLIN, SMOX, ACO1,
PBX3, CDK2AP1, CALCA, FHIP2B, DDR2, OS9, HSD17B4, NARS1, WDR6, AGAP1, RRBP1, ACSL1, KRT17, KCTD9, CHD9, RBM6, SLCO2B1, SLTM, CXCL5, CD163, LYST, MED1, P4HB, REG3A, MACF1,
PMM2, TRIM16, PGD, HDAC1, WWC3, PXDN, TNS1, ID2, PANK3, GABBR1, UBAP2L, PRRC2B, SRSF4, KRT16, OGT, PER1, CBS, CD248, SCGB1D2, NOC2L, EIF4H, ZNF395, SYNE3, MGLL

Link: https://ncbi.nlm.nih.gov/gene/9900
